Gene list: GSE133516_5_v_3_kat7_human
Species: Homo sapiens
Database: Harmonizome dataset RummaGEO Gene Perturbation Signatures
Description: rna molm13 ctrl d3 cell line wildtype days knockout day3 human vs rna ociaml3 kat7ko cell line days knockout human (RummaGEO, )
Study: GSE133516
Link: https://rummageo.com/term-search?q=GSE133516
Set type: gene perturbation
Association: gene-gene perturbation associations by differential expression of genes across RNA-seq samples from NCBI GEO
Measurement: gene expression by RNA-seq

Decreased expression (828):
ABCA1, ABCC10, ABCC6, ABHD18, ABHD2, ABHD4, ABTB2, ACSL4, ACSM3, ACSS2, ACTR1B, ADAM17, ADAM22, ADAMTSL4, ADCY7, ADCY9, ADGRG5, ADGRL1, AFF1, AGAP1, AGL, AGPAT3, AHNAK, AHNAK2, AK3,
AKR7A3, ALCAM, ALDH16A1, ALDH5A1, ALG11, ALOX12, ANKRD10, ANKRD13A, ANKRD27, ANKRD44, ANKS1A, ANTXR2, AOC1, AP2A1, AP3B1, AP5B1, APBB1IP, APLP2, APOC2, APOL4, APPL1, AQP3, ARFGEF1, ARHGAP9, ARHGEF10,
ARHGEF18, ARHGEF7, ARL11, ARL4C, ARMCX5, ARMCX5-GPRASP2, ARMH1, ARRDC4, ARSA, ASF1A, ASMTL, ASPHD2, ATF6B, ATG9B, ATM, ATP11B, ATP13A1, ATP6V0A1, ATP6V1C2, ATP6V1H, ATP7A, ATP9A, ATRN, ATXN1, AXL,
AZU1, B3GNT8, BCAT1, BCL11A, BCL7A, BCORL1, BLTP3B, BMAL1, BMAL2, BMP1, BMP10, BPI, C14orf93, C3AR1, C4orf17, C6orf89, CA2, CACNA2D1, CADM1, CAMKK2, CAPN2, CARD8, CASP6, CCDC182, CCL28,
CCL4L2, CCNA1, CCND2, CCNYL1, CCR6, CCR7, CCRL2, CD109, CD3D, CD4, CD48, CD52, CD84, CDADC1, CDC16, CDK19, CDKL1, CDKL4, CDKN2C, CDR2L, CFAP251, CFAP73, CHRFAM7A, CHST4, CILK1,
CISH, CKAP2, CKMT1A, CKMT1B, CLASP2, CLCN5, CLCN7, CLMB, CLN8, CMTM4, CNKSR2, CNOT1, CNOT6L, COG3, COG6, COLQ, COMMD3-BMI1, CORO2A, CPSF1, CPT1A, CRYBG1, CSF1R, CSF2RA, CSF3R, CSGALNACT1,
CSRP3, CST7, CT45A1, CT45A10, CT45A5, CT45A8, CUL7, CUX2, CXCL14, CXXC5, CYFIP1, CYP27A1, CYTH4, DACH1, DAPP1, DDX3Y, DDX60L, DEF6, DENND1B, DENND1C, DEPDC7, DEPTOR, DGAT1, DIAPH1, DIP2B,
DIPK2A, DIS3, DLX2, DNAAF11, DNAAF9, DNAJC1, DNAJC3, DNASE2, DNM1, DOCK11, DOCK4, DOCK5, DOCK8, DOP1B, DPEP2, DRC8, DTNA, DTX2, DUSP3, DYNC1H1, DYSF, ECE1, ECM1, ECPAS, EDEM2,
EFNA5, EFR3A, EHD2, EIF1AY, ELF2, ELMO1, ELOF1, ELOVL5, EMB, EMILIN1, EMILIN2, EML2, ENPP2, EOGT, EPB41, EPB41L3, EPN2, ERAP1, ERCC2, ERMP1, ESYT1, ETV5, EVI2A, EVI2B, F11R,
FA2H, FAM120B, FAM174B, FAM53B, FAM91A1, FBXO17, FBXO25, FCAMR, FCHO1, FCMR, FCSK, FDFT1, FGD4, FGF23, FIG4, FKBP5, FLNB, FLVCR2, FMNL1, FNDC3A, FOXN3, FOXP1, FRY, FSCN1, FUT4,
FZD5, FZD9, GAB2, GAB3, GABRA4, GALNS, GALNT3, GAPT, GAREM1, GAS6, GATA2, GBP2, GBP5, GCLC, GCNT1, GFOD1, GGA2, GGT5, GIMAP6, GIT2, GLI4, GLUL, GLYAT, GNA15, GNAQ,
GNG7, GNPTAB, GOLGA8M, GOLGA8N, GOLGA8O, GOLT1A, GPR150, GPR160, GPR183, GPR27, GPR55, GPR85, GRAMD1B, GRIN2D, GRK1, GSN, GTF2F2, GTF2I, GXYLT2, GZMH, H6PD, HAPLN4, HCAR3, HCK, HEATR5A,
HEATR5B, HECA, HES6, HESX1, HGSNAT, HINT3, HLA-C, HLA-DMB, HMBOX1, HOMER2, HOXA7, HRH4, HSD3B7, HSH2D, HSPG2, HTR2A, HUWE1, IBTK, ICAM3, ICAM4, ICE2, IFFO2, IFNAR1, IFNGR1, IGF2R,
IGLL1, IKZF1, IL18, IL1RAP, IL2RG, IL3RA, IL4I1, ILDR2, INHBA, INKA2, INSR, INTS6, INTS8, IRAK1BP1, IRAK3, IRF5, ITGA7, ITGAL, ITGAM, ITGAV, ITGAX, ITPR2, ITPR3, JAML, JMJD1C,
JUND, JUP, KAT7, KBTBD11, KCNC3, KCNK6, KCNMA1, KCNN2, KCNQ1, KCNQ5, KCTD20, KDF1, KDM1B, KDM4C, KDM5A, KDM5D, KIAA1755, KIF13B, KIF16B, KITLG, KLHDC7B, KLHL24, KLHL6, KPNA3, LAMP1,
LANCL1, LATS1, LATS2, LDHD, LDLRAD4, LDLRAP1, LFNG, LGALS9, LHFPL2, LIN7A, LMBRD1, LMO4, LONP1, LONRF3, LOXHD1, LPAR1, LPAR5, LPAR6, LRBA, LRCH1, LRPAP1, LRRC34, LRRC3B, LRRC61, LRRC8B,
LRRFIP1, LSM14A, LTB, LY6D, LY75-CD302, LY9, LYN, LYZ, MALT1, MAN2B1, MAN2B2, MANSC1, MAP1S, MARCHF8, MATK, MBOAT7, MCM9, MCOLN2, MDN1, MED12, MED4, MEF2C, MEGF8, MEIS2, MELTF,
MEST, METRNL, METTL9, MGLL, MKNK1, MLC1, MLLT10, MLLT3, MPO, MPZ, MRI1, MROH1, MS4A4A, MS4A6A, MTARC1, MTDH, MTM1, MTMR1, MTMR11, MTMR9, MXD1, MYO10, MYOZ1, N4BP2L1, NAA16,
NAPRT, NBPF3, NBR1, NCALD, NCAM2, NCKAP1L, NCOA2, NCOR2, NDFIP1, NDFIP2, NECTIN2, NEK6, NETO2, NEU3, NFAM1, NFATC2, NFE2, NIBAN1, NIPA1, NIPAL3, NKD2, NLGN3, NLRC3, NLRC4, NNT,
NOMO2, NPL, NREP, NSMAF, NT5DC1, NTSR1, NUCB1, NUDT3, NUFIP1, NXF3, OCSTAMP, OFD1, OLIG1, OPHN1, OR6A2, ORM1, OSBPL3, OXR1, P2RX1, P2RX4, P2RX7, P2RY2, P2RY8, PABPC1, PAG1,
PALM2AKAP2, PAPSS1, PAQR8, PARP14, PARP4, PARP8, PBX3, PCDHA6, PCDHGB2, PCLO, PDE3B, PDE7A, PDLIM1, PDP2, PGM3, PHACTR1, PHF11, PHGDH, PHKA2, PHLDB3, PIK3IP1, PIP4K2A, PITPNC1, PIWIL4, PJA2,
PKN1, PKP3, PLAU, PLB1, PLCB4, PLD4, PLEKHA8, PLEKHF2, PLEKHG4, PLEKHM3, PLS1, PLXNB1, PLXNC1, PM20D1, PM20D2, PNOC, PNPLA6, PNRC1, PODXL2, POU2F2, PPARA, PPM1L, PPP1R3A, PPP2R5D, PPP3CA,
PPP6R1, PRDM13, PRDM8, PRG2, PRKACB, PRKAG2, PRKCI, PRKDC, PROC, PROK2, PRPF8, PRR5L, PRSS12, PRSS57, PRTN3, PTBP3, PTGER2, PTGES3L-AARSD1, PTGIR, PTPN22, PTPN3, PTPRJ, PTPRU, PXK, PXMP2,
QPRT, QSER1, QTGAL, R3HDM1, RAB11FIP1, RAB11FIP4, RAB3D, RAB44, RANBP9, RAP1GAP2, RARRES2, RASA3, RASAL2, RASSF2, RB1, RCBTB1, RCBTB2, REEP3, REEP6, RERE, RFX2, RGCC, RIPK2, RNF125, RNF144A,
RNF24, RNF38, RNF44, RNFT2, RPL9, RPRD2, RRAGB, RREB1, RUBCNL, RXFP1, RYR2, S1PR4, S1PR5, SACK1G, SALL4, SAMD10, SASH1, SBF2, SCUBE1, SEL1L, SELPLG, SEMA6B, SEPTIN11, SEPTIN6, SERINC5,
SERPINF1, SETD7, SETDB2, SGK3, SGMS1, SH2D3C, SHANK1, SHB, SHISA2, SHOX2, SIDT1, SIGLEC14, SKIC2, SKIDA1, SLC11A1, SLC12A6, SLC15A4, SLC22A16, SLC22A5, SLC23A1, SLC25A23, SLC25A30, SLC25A37, SLC26A8, SLC27A2,
SLC29A2, SLC2A14, SLC2A8, SLC35A1, SLC38A1, SLC39A4, SLC44A1, SLC45A4, SLC46A3, SLC4A11, SLC7A2, SLFN13, SLITRK6, SMIM14, SMPDL3A, SNRNP200, SNRPN, SNX10, SNX19, SNX20, SOCS2, SORCS2, SORT1, SPAG6, SPATA31C1,
SPIN4, SPINK2, SPNS2, SPNS3, SPPL2B, SREBF1, SREBF2, SSH3, SSR1, ST14, ST3GAL6, ST6GAL1, STARD8, STAT2, STAT3, STAT5A, STAT5B, STK38L, STOM, STON1-GTF2A1L, STOX2, STRBP, STXBP5, SUCLA2, SUCNR1,
SUPT20H, SUSD3, SWAP70, SYCP2L, SYNGR1, SYNJ2BP, SYNPO2, SYTL1, SZT2, TACC2, TAF7, TAPBP, TBC1D10C, TBC1D17, TBC1D2, TBC1D22B, TBC1D25, TBC1D2B, TBCC, TBL1X, TCF15, TCP11L1, TDRD3, TDRD7, TDRD9,
TES, TESK2, TESMIN, TEX15, TFEC, TFRC, TGM5, THEM6, TIFAB, TK2, TLE1, TLK1, TLN2, TLR1, TLR6, TMEM156, TMEM200A, TMEM63B, TMEM71, TMT1A, TMT1B, TNFRSF8, TNFSF13B, TOX4, TPBG,
TPCN1, TPD52, TRAF3IP2, TRAM1, TRANK1, TRAPPC9, TRIM16, TRIM7, TRIM72, TRPM4, TSC22D1, TSKS, TSNARE1, TSPAN13, TSPOAP1, TTC7A, TTYH3, TULP4, TUSC1, TUT7, UBR2, UBR5, UBXN2B, UNC5C, UPK3A,
USO1, USP2, USP48, USP49, UTF1, UTP23, UTS2, UTY, UVRAG, VARS1, VAT1L, VDR, VPS13B, VPS36, VPS41, VWA8, WASHC5, WDFY2, WDR17, WDR47, WDR91, WDTC1, WIPF1, WT1, XK,
XKR7, XRN2, XYLT1, YTHDF3, ZBED3, ZBTB33, ZC3H3, ZC4H2, ZDHHC14, ZDHHC2, ZER1, ZFP57, ZFR, ZFY, ZKSCAN4, ZMAT3, ZNF114, ZNF185, ZNF215, ZNF286A, ZNF385A, ZNF521, ZNF556, ZNF561, ZNF641,
ZNF654, ZNF879, ZYX
